Organism: Homo sapiens
Source: Harmonizome dataset Tahoe Therapeutics Tahoe 100M Perturbation Atlas
Set type: drug perturbation
Association: gene-drug perturbation associations by differential expression of gene following drug perturbation
Measurement: gene expression by RNA-seq

Increased expression (100):
GBE1 NAMPT ITGA2 HIF1A RBPJ VEGFA RNF145 ANXA5 MT2A FNDC3B ZNF292 PABPC1 BIRC6 ACBD3 FAM13A PLOD2 CD109 NDRG1 UBE2K UBA6 TMEM165 KMT2E HILPDA TPR CXCL8
SEC23A PELO DCBLD2 NUP58 B2M HDGF PRRC2C AHR RICTOR SPAG9 ERO1A GOLGA4 VMP1 MAP4K4 RAB6A ARRDC3 TOP2A ADAM17 ATP13A3 ABCA1 HSP90AA1 AKAP9 RABGEF1 BTAF1 ETNK1
PPFIBP1 RPS12 KTN1 SUCO CDC73 PTBP3 DOCK5 TRIO FNBP1 CENPF BNIP3 HMGA1 YWHAZ TFPI PTPN12 RBM25 RAB8B RNF24 TOP1 PRELID2 SRP54 TNPO3 CDCP1 MBNL1 UBR5
FOSL1 HIVEP2 ANKRD17 GOLPH3 FBXL5 P4HA1 ACTR3 BNIP3L WDR26 SETD5 EREG CAB39 ATP2B4 NFAT5 XPO1 RB1CC1 OGA DHX15 WAC PLIN2 RNASEH2A MON2 SMOX ZFAND3 ZNRF1

Decreased expression (100):
- FN1 (fibronectin 1)
- HSPA5 (heat shock protein family A (Hsp70) member 5)
- CYP1B1 (cytochrome P450 family 1 subfamily B member 1)
- GAPDH (glyceraldehyde-3-phosphate dehydrogenase)
- NRG1 (neuregulin 1)
- CANX (calnexin)
- TMSB10 (thymosin beta 10)
- HSP90B1 (heat shock protein 90 beta family member 1)
- PTGS2 (prostaglandin-endoperoxide synthase 2)
- FTH1 (ferritin heavy chain 1)
- ASPH (aspartate beta-hydroxylase)
- H1-0 (H1.0 linker histone)
- TMSB4X (thymosin beta 4 X-linked)
- TPT1 (tumor protein, translationally-controlled 1)
- HLA-B (major histocompatibility complex, class I, B)
- ARF1 (ARF GTPase 1)
- CD55 (CD55 molecule (Cromer blood group))
- RPL35A (ribosomal protein L35a)
- LOC112694756 (uncharaterized LOC112694756)
- IFI27 (interferon alpha inducible protein 27)
- SYT1 (synaptotagmin 1)
- AHNAK (AHNAK nucleoprotein)
- FTL (ferritin light chain)
- KCNQ5 (potassium voltage-gated channel subfamily Q member 5)
- LMNA (lamin A/C)
- GLIS3 (GLIS family zinc finger 3)
- UGDH (UDP-glucose 6-dehydrogenase)
- ACTG1 (actin gamma 1)
- RPS19 (ribosomal protein S19)
- ZSWIM6 (zinc finger SWIM-type containing 6)
- KDM3A (lysine demethylase 3A)
- SLC5A3 (solute carrier family 5 member 3)
- IER3 (immediate early response 3)
- GNAS (GNAS complex locus)
- RPL34 (ribosomal protein L34)
- MAP1B (microtubule associated protein 1B)
- RNF213 (ring finger protein 213)
- ZC3HAV1 (zinc finger CCCH-type containing, antiviral 1)
- SCD (stearoyl-CoA desaturase)
- RAD21 (RAD21 cohesin complex component)
- NCOA7 (nuclear receptor coactivator 7)
- TFPI2 (tissue factor pathway inhibitor 2)
- LOC102724023 (glutamine amidotransferase class 1 domain containing 3B)
- DNAH5 (dynein axonemal heavy chain 5)
- FOS (Fos proto-oncogene, AP-1 transcription factor subunit)
- RPS24 (ribosomal protein S24)
- EGR1 (early growth response 1)
- HNRNPU (heterogeneous nuclear ribonucleoprotein U)
- HLA-C (major histocompatibility complex, class I, C)
- S100A6 (S100 calcium binding protein A6)
- HNRNPH1 (heterogeneous nuclear ribonucleoprotein H1)
- SOX4 (SRY-box transcription factor 4)
- FBN1 (fibrillin 1)
- SLC38A2 (solute carrier family 38 member 2)
- ASH1L (ASH1 like histone lysine methyltransferase)
- LY6E (lymphocyte antigen 6 family member E)
- RPS21 (ribosomal protein S21)
- TCIM (transcriptional and immune response regulator)
- PLCB1 (phospholipase C beta 1)
- DDX17 (DEAD-box helicase 17)
- RPL38 (ribosomal protein L38)
- INTS6 (integrator complex subunit 6)
- MT1X (metallothionein 1X)
- HLA-A (major histocompatibility complex, class I, A)
- LRMDA (leucine rich melanocyte differentiation associated)
- RPLP1 (ribosomal protein lateral stalk subunit P1)
- EZR (ezrin)
- PARP14 (poly(ADP-ribose) polymerase family member 14)
- RASAL2 (RAS protein activator like 2)
- SOD2 (superoxide dismutase 2)
- SEMA4A (semaphorin 4A)
- ATF3 (activating transcription factor 3)
- PALLD (palladin, cytoskeletal associated protein)
- EIF1 (eukaryotic translation initiation factor 1)
- AOPEP (aminopeptidase O (putative))
- TMEM263 (transmembrane protein 263)
- P4HA2 (prolyl 4-hydroxylase subunit alpha 2)
- ARHGAP35 (Rho GTPase activating protein 35)
- BICD1 (BICD cargo adaptor 1)
- MARCHF6 (membrane associated ring-CH-type finger 6)
- STC2 (stanniocalcin 2)
- APP (amyloid beta precursor protein)
- SFRP1 (secreted frizzled related protein 1)
- FUS (FUS DNA/RNA binding protein)
- EIF4G3 (eukaryotic translation initiation factor 4 gamma 3)
- NPR2 (natriuretic peptide receptor 2)
- TAS2R14 (taste 2 receptor member 14)
- PDE4D (phosphodiesterase 4D)
- MX2 (MX dynamin like GTPase 2)
- RPS9 (ribosomal protein S9)
- RAI14 (retinoic acid induced 14)
- SLC7A11 (solute carrier family 7 member 11)
- NR4A1 (nuclear receptor subfamily 4 group A member 1)
- RPS20 (ribosomal protein S20)
- GLUL (glutamate-ammonia ligase)
- AEBP2 (AE binding protein 2)
- UBB (ubiquitin B)
- CALR (calreticulin)
- HDLBP (high density lipoprotein binding protein)
- ACTN4 (actinin alpha 4)

Set: Captopril_SW 900
Captopril perturbation in SW 900 cell line (Tahoe Therapeutics)
